BRD-K87737963_CYT387_BT20_3_h_3.33_um
Homo sapiens, Harmonizome dataset LINCS L1000 CMAP Signatures of Differentially Expressed Genes for Small Molecules

Set type: small molecule perturbation
Association: gene-small molecule associations by differential expression of gene following small molecule perturbation
Measurement: gene expression by L1000 assay

Increased expression (11):
TSPAN1, DUSP4, MAPKAPK2, NRP1, HDGFL3, 1060P11.3, PLAUR, SIK1, FOSL1, EREG, S100A2

Decreased expression (31):
NIBAN1, EMP2, PTGIS, TUBB2B, NPTX1, DLK1, DNAJC12, SERPINA1, HOPX, TLE1, DPYSL3, GPM6B, SORBS1, CD99, PLK1, GATM, TMEM176B, GCH1, ATP6V0E1, NRN1, DCN, THBS2, SCGB1D2, INSIG1, THBS4,
BEX1, PCP4, CDH1, ADD3, NRIP1, CSRP2
